# CPC017 MCF7 24H-sdz 21009-10.0

Organism: Homo sapiens
Source: Enrichr library LINCS L1000 Chem Pert
Set type: genes differentially expressed after treatment with a drug or compound
Resource: https://clue.io/

Up-regulated or higher (30):
ADH5, AKR1C3, ASPH, BATF, BLTP1, CA12, CAPZA2, CBFA2T2, CCL17, CCR9, CDC20, CFAP45, CHRDL1, CLCN7, CLN5, CLPX, CR2, DLGAP4, DSG2, EP400, FERMT2, GHR, GMNN, IGHM, IL16,
NAXD, NOTCH1, NUDT21, ZWINT, ZXDB

Down-regulated or lower (5):
C2, CCDC81, LDAH, PRB1, ZNF862
